Organism: Homo sapiens
Source: Enrichr library Sciplex Drug Perturbation Signatures 2025
Set type: genes differentially expressed after treatment with a drug or compound
Resource: https://jaspar.elixir.no/

Up-regulated or higher (499):
MSI2, SENP6, DOCK8, CCNI, EHD2, TTC7B, WARS1, ST6GAL1, SRRM2, RPL12, ARHGAP25, ZBTB4, NEDD4, DIP2B, RICTOR, TMCO1, LBR, ORAI2, FBXL20, TOMM40, RNMT, RSL1D1, IGF2BP2, XRN2, CEMIP2,
ALKBH5, MAP3K14, SMARCC1, ZZEF1, TAF15, MPZL1, RLF, NIBAN1, SPATS2L, B4GALT1, LRCH1, P4HA1, TMC6, GAB2, FLOT2, SEMA4B, STXBP5, COPZ1, LIMS1, CDC42SE2, HERC4, RPL32, ZNF638, FGD6, SLC35G2,
ARHGAP1, NEU3, MEIOB, RBBP6, HELZ, RSRP1, FYCO1, TOR1A, NDUFS1, IP6K1, FAM13A, IQSEC2, SMC6, YWHAE, PDLIM5, RPL37, ASPH, KIDINS220, INVS, XPO7, CRK, NCLN, SUPT20H, GOSR1, ATOSA,
CD164, CALM2, TMEM123, HM13, TNRC6A, BIRC6, DENND5A, KLC4, RFC3, DHX36, SETX, SELENOF, CMC4, PKM, COPB1, ACSS2, PRKD2, P2RX1, SHQ1, RO60, FLNC, RPS3, KRT8, ZNF721, PHF19,
BRD2, XXYLT1, HEPH, MAP4, UBE2R2, DHTKD1, RPS24, ILRUN, CHD7, ANXA1, ERGIC2, DSTYK, RAD51B, KDM6A, CFH, CNOT2, RPRD1A, NIPBL, CASK, PPP2R5C, TRPC4AP, COMT, LCOR, GNB1, ALG8,
CBL, MAP3K5, TNRC6B, ECI1, CALR, TRAP1, MRPL13, NARS1, CPED1, ESYT2, AMBRA1, MACC1, RPS23, EEA1, FNDC3B, TET1, MSN, SEC31A, ARHGEF2, GOLGA4, IDH2, CDKL1, SQSTM1, SAE1, TMEM33,
SET, CANX, DSG2, HBA1, KLHL27, ZDHHC20, RAP1B, SON, RPS18, TYK2, EXOC6, UBB, MBOAT7, PRKCA, DLGAP4, APLF, RACK1, BTG1, NKTR, ELOVL6, SCN9A, RPS9, RPTOR, PIP5K1B, BTNL9,
RBBP8, PCSK6, HBG2, ARHGAP21, STAT5B, IKZF1, TRRAP, TNFRSF10B, TAPBP, SAMD4A, UBR5, MYO18B, PCDHB16, WDR11, PEX6, GARRE1, MPG, TMEM108, PLIN3, PHF21A, PRKCB, ASXL2, ZNF445, ATP6V0A1, ST3GAL2,
ARHGAP18, IGF2BP1, DLG5, ACTR3C, ARID4B, FBXO11, RAB11FIP1, IKBKB, RABGAP1L, NEK7, SLK, ATP9B, EZH1, BAZ2B, HIPK2, ASAP1, TLN1, LONRF2, TMEM39A, DNAJC7, PLD3, RABGAP1, ARPC2, TPI1, SF3B1,
MFSD8, WDFY1, SNF8, WDR26, SMG6, DTNBP1, ID1, LEPROT, ZNF37A, ABHD18, CHORDC1, PRMT2, BMAL2, NCOR1, DECR1, PFN1, SIL1, MAP1B, GCNT2, TPX2, ARL6IP1, PTPN12, MYO9A, ABL1, MFGE8,
SCAP, NDUFS4, LRRC8B, TRAK1, XPO1, MRPS18B, CMIP, KDM4C, ZBTB20, CYTH3, ANK3, RPS6KA3, SLMAP, ZDHHC14, ITGA5, GTF2IRD1, APPBP2, STMN1, SLC35F5, NEK1, PHF20, GTPBP2, CCSER2, TBL1XR1, SELENOI,
AAK1, EXOC2, PGK1, EIF3A, LIMD1, RIOK3, RHOC, GRB10, CERT1, FNDC3A, CEP170, MBTD1, MACF1, EP300, GRK5, SLC38A2, KHDC4, PPP1R15B, TRIM28, ASXL1, VCL, FRYL, FBXL13, MRPL30, MIER1,
KIAA0319L, GNPDA1, PRR16, MAP7, RAI14, HOOK3, PGGT1B, MAST2, NFE2L2, HILPDA, CD151, CST3, DPP9, RHOA, KIF13B, ZNF398, GLO1, CDC27, MEF2A, LOC112694756, TOR1AIP2, KIF2A, HSDL2, NUCB1, RPL13A,
MKI67, KLHL21, SLC7A5, EPC1, TMX1, PKN1, BLTP3A, WASHC2C, HIP1, STRBP, NLRP1, CD46, DENND4C, ALDH1L2, SLCO2B1, BRD1, PRC1, PPIB, NACC2, MED4, CUX1, PRPF8, XPR1, UPF2, WDR73,
MBOAT2, SPTBN1, NAA16, RHOBTB3, GSE1, SERPINA2, GFPT1, ANTXR2, ITGA2B, TUBA1B, UNKL, CLIP1, TOP2B, LCORL, GOLM2, NCOA6, FTL, PHIP, SBF2, ZNRF1, PRKRIP1, FAM184A, SSBP4, MTG2, ATP2B4,
FBXO42, ESYT1, CDK19, SMARCC2, ZNF451, UBXN7, PDIA6, TCF12, RSF1, CALB1, POLDIP3, TRAPPC12, MYO1D, TGFB1, KCTD9, ASPM, RNF38, VIM, MBTPS1, NEBL, CEP350, TIMP1, NR3C1, LRCH3, DYNLL1,
KLHL5, ACTR3, PRPF38B, CAP1, ZBTB38, DNAJC1, SZT2, DYNC1H1, MARCHF3, SMURF2, NR1H2, FASN, VPS72, ZSWIM6, DDX39B, SASH1, RREB1, LITAF, R3HDM2, STK38, DROSHA, KIF13A, NF1, PARD6B, EZR,
HBE1, EXOC1, SNX9, ST13, NAP1L1, YEATS2, GSPT1, PLEKHA2, PDXK, PPP2R2A, TFRC, ATF6, CEP85L, THOC2, FNBP1, DUSP16, ACBD3, DESI2, PHC2, GABRG3, BRIP1, FBXL18, PEAK1, PPP2CB, CLCC1,
SPTLC1, ZRANB2, UNC13D, CHD1, SH3BGRL3, AP2M1, FAM117A, SF3B2, EPB41, CCT3, SOX5, TSC1, HNRNPU, CPEB4, NFIA, TACC1, CD82, HS2ST1, IST1, PPP1R12A, PIP4K2A, DNAJC5, NSD3, BRWD1, RNF34,
ANKRD28, TPM4, CENPF, XIAP, PIK3CB, VARS1, PTEN, ITPR1, TTC3, RBM20, RESF1, RGS20, NPEPPS, COP1, MICU2, SEC24D, LATS1, CDC14A, PARG, ITCH, UGGT1, CREB1, BICD1, MAN1A1

Down-regulated or lower (500):
ABCA7, ABHD3, ACACA, ACADM, ACO2, ACSM3, ADAMTS3, ADGRB3, AFG3L2, AGO1, AGO3, AGPAT5, AHCYL1, AHI1, AIG1, AKAP11, AKAP9, ALDH1A2, ANGPT1, ANK1, ANP32B, ANXA7, ARFGEF2, ARHGAP11B, ARHGAP6,
ARHGEF12, ARID1B, ARID3A, ARL15, ARMC10, ARRB1, ATAD2B, ATAD5, ATF7IP2, ATG10, ATP13A3, ATP5F1B, ATXN2, BAZ1B, BCAT1, BICRAL, BLVRB, BPTF, BRAF, BST2, BZW2, CA8, CALN1, CAMKK2, CAPN1,
CATSPERB, CCDC88A, CCDC91, CCNT1, CCT6A, CCT8, CD44, CDC123, CDC42, CDC5L, CDCA2, CDK6, CELF1, CELF2, CENPC, CEP152, CEP290, CEP83, CEP85, CFAP161, CHCHD2, CHCHD3, CHD9, CHLSN, CLSPN,
CLTA, CMC2, CNKSR3, CNTNAP2, COG5, COMMD10, COTL1, COX6A1, CR1L, CSNK2A2, CSPP1, CTNNBIP1, CTPS1, CUL1, DAPK1, DARS1, DCAF6, DCP1A, DDX10, DDX50, DDX6, DEK, DENND1A, DGCR2, DHX15,
DHX9, DIAPH1, DLG1, DNAJC9, DNMT3B, DYRK1A, ECPAS, EEF1D, EFCAB14, EGLN1, EIF1AX, EIF2AK1, EIF2B3, EIF3H, EIF4B, ELF2, ELOF1, EMC3, EML4, ENO1, EP400, EPHB6, ERC1, EVL, EXOC4,
EZH2, FAF1, FAM135A, FANCI, FAR1, FBXW7, FKBP5, FLNB, FNBP4, FOSL1, FOXJ3, FOXK2, FOXO3, FOXP1, FTH1, FTO, G2E3, G3BP1, GALNT10, GALNT5, GAPDH, GART, GATAD1, GATAD2A, GATAD2B,
GCC2, GCLM, GDA, GDNF, GIGYF2, GIPR, GIT2, GLYAT, GNAQ, GPC5, GSK3B, GTF2F2, GTPBP10, GTSF1, GULP1, HDAC8, HECTD1, HECTD4, HERC1, HINT1, HNRNPC, HNRNPF, HNRNPUL1, HP1BP3, HPRT1,
HS3ST3A1, HSP90AA1, HSPA9, HUWE1, ICE1, IDI1, IGF2BP3, ILF3, IMMP1L, IMMP2L, IPO11, IPO7, IPO9, IQGAP2, ITFG1, ITGB1BP1, JMJD1C, KAZN, KDM2A, KDM2B, KDM4B, KHDRBS1, KIAA0586, KIF15, KIF18A,
KIF18B, KIF2C, KLHDC10, KMT2C, KNL1, KPNA1, LDHB, LETM1, LMO2, LNPK, LONP2, LRPPRC, LTBP1, MACO1, MAD1L1, MAGI3, MAML1, MAML2, MAML3, MAP3K20, MAP4K3, MAPK1, MAPK14, MARCHF8, MCAM,
MCM9, MDM2, MECR, MED12, MED27, MGA, MGAT5, MGRN1, MIB1, MICAL3, MICU1, MIPOL1, MIS18BP1, MKLN1, MLXIP, MMAB, MMS22L, MOB3B, MPHOSPH10, MRPS16, MSH6, MTCL2, MYB, MYDGF, MYH9,
MYL12A, NACA, NALF1, NAPEPLD, NASP, NBAS, NCAM2, NCAPG2, NCOA4, NDC80, NDUFAF6, NFATC3, NFX1, NFYC, NIPSNAP2, NMU, NOL10, NOP58, NPAT, NPRL3, NR2C1, NSD2, NSRP1, NUFIP2, NUMA1,
NUP107, NUP155, NUP188, NUP210, NUP214, NUP42, NUSAP1, OGA, OGT, OIP5, PABPC1, PAIP2, PAN3, PARP1, PBK, PCDH9, PCGF3, PCSK7, PDE3B, PDPK1, PDS5B, PELI1, PHACTR4, PHC3, PHKB,
PICALM, PIGU, PLCD1, PLCL1, PLEKHA5, PLIN4, PMEPA1, PNISR, PNPT1, POLA1, POLK, PPARA, PPIG, PPIP5K2, PPM1B, PPM1D, PPP1R9B, PPP2R5E, PPP6C, PPP6R2, PPP6R3, PRAME, PRKDC, PRPSAP2, PSMA1,
PSMB5, PSMD1, PSMD11, PSME4, PTGES3, PTK2, PUS7, QSER1, R3HDM1, RAB27A, RAB7A, RALY, RANBP1, RAP1GDS1, RBBP4, RBM15, RBM26, RBM28, RBM3, RBMX, RBPJ, RELN, RFX3, RHAG, RHCE,
RHEB, RIPOR3, RNF111, RNF168, ROCK1, RPL15, RPL19, RPL4, RPL6, RPSA, RRP1B, RTN3, RTN4, RUBCN, S100PBP, SACK1A, SCAND3, SCFD2, SENP1, SEPTIN6, SERGEF, SETD2, SGMS1, SHTN1, SIN3A,
SKA2, SKP1, SLC25A16, SLC25A21, SLC25A25, SLC25A37, SLC2A13, SLC35F2, SLC6A6, SLC7A11, SLC7A6, SMARCA4, SMARCAD1, SMC1A, SMCHD1, SMYD3, SND1, SNX3, SOAT1, SORCS1, SOS1, SPATS2, SPG11, SPPL3, SRBD1,
SRFBP1, SRPK2, SSBP3, ST3GAL3, STAU1, STEAP1B, STIL, SUCO, SUGCT, SUGP2, SUPT3H, TAC4, TACC3, TAF3, TAMM41, TASOR2, TBC1D5, TBCE, TBCK, TFPI, TFR2, TGOLN2, THADA, THAP4, TJP1,
TMCC1, TMEM131, TMEM164, TMEM181, TMEM209, TMEM245, TMOD3, TMPO, TNIK, TNKS, TNPO1, TNRC6C, TOMM70, TOP3A, TPK1, TRAPPC10, TRAPPC9, TRIM24, TRIM37, TRMT10B, TRNAU1AP, TUBA1C, TULP4, TXNL1, TXNRD1,
TYW1, TYW1B, UBA52, UBE2G2, UBE2K, UBE2O, UBE3C, UBE4A, UBE4B, UBR2, UBR3, UCHL5, UPF3A, USP48, UTP6, VAPB, VPS13A, VPS13B, VTI1A, WAC, WASF2, WDR33, WDR36, WDR59, WDR7,
WRN, WTAP, WWOX, XKR3, XRCC2, YBX1, YTHDF2, YTHDF3, ZBTB11, ZC3H7A, ZC3H7B, ZC3HAV1, ZCCHC10, ZCCHC8, ZNF106, ZNF124, ZNF207, ZNF280B, ZNF346, ZNF367, ZNF407, ZNF644, ZNF83, ZSCAN5A, ZYG11A

Gene set: K562 BRD4770 10UM 24H
